Gene list: LJP006 HA1E 24H-geldanamycin-3.33
Species: Homo sapiens
Database: Enrichr library LINCS L1000 Chem Pert
Set type: genes differentially expressed after treatment with a drug or compound
Resource: https://clue.io/

Up-regulated or higher (124):
EIF4B CEACAM1 DPP4 ST3GAL5 TSPYL5 DDIT4 HSPA1A PKP4 YKT6 NEDD4L FAM117A GFPT1 BLNK AKAP9 COBL PTOV1 QKI FCGBP HAL PECR COL3A1 ACKR3 N4BP2L1 GNAL RAB11FIP1
FAM13A FRY ADIRF GLUL NAV2 HSD17B11 SYNE1 BAZ2B ADGRG6 ITPKB LITAF CEBPD KCNJ2 ASPM AQP3 RSAD2 KCNK1 COBLL1 SLC34A2 CCNG1 KIF2C FGFR2 GDPD5 AGR2 LIMCH1
MYH10 GPM6B PDCD4 HSP90B1 LMO3 CCNG2 TCIM FGG MAOA PFDN5 TPD52 HSPA6 GABARAPL1 SFTPA2 PIK3R3 SLC6A14 CGA FXR1 TSPAN13 RGS2 TBC1D8 A2M CITED2 SLC2A10 MSMB
WBP1L PBX1 MBNL2 BRD8 NEBL SPR RPL28 OLFM1 LRRC1 GOLGB1 CHST15 AURKA DNAJC12 ARL6IP1 WSB1 EGFL6 TESC HSPD1 LTA4H EPAS1 WFS1 CIT STS RGS1 FLRT3
IFIH1 KLHL24 ENPP4 SIK1 FBN2 FHL1 LAMP3 ATP9A GPX3 SLPI PTK2B CPE AGAP1 ZNF331 NNT SCUBE2 HSPH1 CPS1 LTF PCP4 CCDC28A RAPGEF2 RAD21 PLAAT3

Down-regulated or lower (138):
MVP MYC CDH2 LIF SERPINB2 TIPARP PNP RRS1 EMP1 TPM1 AK4 GLIPR1 KRT10 TRIB2 SLC2A6 AKAP12 PHLDA1 INSIG1 GADD45A CCND1 PUS7 TGFBI COL1A1 LDLR DUSP10
PDLIM2 IGFBP3 CYP1B1 SERPINE2 KLF6 CCR7 IER2 CCL2 MOK MTERF3 SERPINE1 LOX STK17A CXCL14 SEMA3C NFKBIA CXCL8 LMNA ANPEP CAPN2 EPHB2 PHLDA2 PMEPA1 FABP5 PRKCA
MAGEA6 THBS1 BOP1 SOX4 MCL1 SOX9 RPP40 ALB CYTH1 TIMM13 SNAI2 COPS7A MAGEA3 UPP1 EGLN3 ATP5MC1 LMCD1 GFPT2 LAPTM4B CH25H JAG1 EIF5A SRPX2 COMP NOP16
ETS1 TXNDC9 POLD4 FOSL1 ADGRG1 RRAD BNIP3 BHLHE40 VCAN TM4SF1 SRM JUN WT1 MMP2 TNFAIP2 PEA15 MRPL12 F13A1 AMIGO2 RPIA SDC4 DLC1 CXCL1 COL14A1 BGN
EPHA2 PTX3 S100A2 RBP1 SLC6A8 COL6A2 MEX3D PLAU AMDHD2 ADM INHBA KLF10 APRT EGR1 TAX1BP3 SPRY4 HMOX2 BID JPT1 DPYSL3 SPHK1 KHDRBS3 RAB32 ELK3 EGR3
ARL4A RELB TNC FABP1 TUBB2A MRPL24 PRSS2 TNFRSF12A WSB2 CFLAR IL32 PDGFC IER3
